WASHC1
Homo sapiens, CM4AI KOLF21J CRISPRi Gene Perturbation Atlas, Harmonizome

Up-regulated genes (250):
ABCA8, ABHD3, ADAM2, AGRN, AIM2, AKR1C2, ALOX5AP, AMPH, AMZ1, AOC1, APOB, APOBEC1, APOBEC3C, ARGFX, ARL3, ARSH, ASB12, ASB4, ATP13A5, AVIL, BDKRB1, BIRC6, BMP3, C11orf16, C1orf141,
C1orf146, C1QTNF3, C2orf66, C8orf48, CAMTA1, CAPS2, CATSPERZ, CBLN3, CD22, CD68, CDH17, CDON, CFAP97D2, CHRFAM7A, CLCF1, CLRN1, CNR2, CNTN6, CORO1C, CPA5, CPLANE1, CPNE6, CST7, CTNNA1, CTNNA2,
CTSS, CX3CR1, CYP2A7, CYP2C8, CYTH4, DBH, DEFB135, DLL4, DPP6, DPPA3, DQX1, DRC5, DYRK1A, EDN3, EFCAB3, ELP1, EPCAM, EPCIP, EPPIN, EXOSC5, EZHIP, FABP9, FAM131C, FAM81B, FETUB,
FGF11, FKTN, FOLR3, FSIP2, FXYD5, GATA4, GBP3, GFI1, GHSR, GJB5, GPR26, GPR35, GRAP, GRAPL, GRIK5, H1-2, HAMP, HAO2, HBE1, HBZ, HCRT, HES2, HHIPL2, IGFALS, IGFL3,
IHH, IL17B, IL17REL, IL22RA1, IL4, IL4R, IMPG1, IRAG2, KHDC3L, KLK6, LAMB3, LBX2, LIPI, LLGL1, LPAR5, LRIT3, LRRC14B, LRRC38, LRRC70, LYZ, LZTS2, MAGEA4, MAGED4, MAN1A1, MDGA2,
MDM2, MICU1, MISP, MMP11, MOBP, MS4A14, MS4A18, MSTO1, MSX2, MYOCOS, NAA35, NCKAP1L, NEU4, NFYC, NKX6-3, NME7, NPIPB7, NPIPB9, NTRK2, NUDT18, NUGGC, NUTM2B, NUTM2F, NYX, OLAH,
OOSP4B, OR13A1, OR1L8, OR2AG1, OR2L2, OR52A5, OR52N5, OR56B2, OR5A2, OR6B3, OR9A4, OSGIN1, P2RX1, P2RX3, PADI6, PAX2, PCDHAC2, PCDHGA1, PDF, PEAR1, PEX7, PITX2, PLA2G4E, PNOC, PODN,
POT1, PROP1, PRR14L, PRRT1B, PRSS37, PRSS38, PTPRH, RAB36, RBPMS, RERGL, RGS8, RGS9BP, RNASE9, RTL5, S100G, SCN1B, SELPLG, SERPINB3, SH3D19, SHOX2, SIPA1L1, SKOR2, SLC25A41, SLC29A3, SLC2A11,
SLC38A3, SLC3A2, SLC5A2, SLC6A17, SLC7A9, SLX1A, SOX8, SP7, SPDEF, SPI1, SPRED3, SQOR, SRRM4, STING1, STX18, SUN3, SYT1, TACR2, TADA2A, TAF6, TAS2R1, TBATA, TCERG1L, TFRC, TGM7,
TH, THBD, TLR7, TMC2, TMEM276-ZFTRAF1, TNC, TPRX1, TRERF1, TRIP12, TSPYL6, UBAC1, UGT2B7, VWA8, WDCP, WNT8A, ZC3H11D, ZDHHC20, ZNF33B, ZNF492, ZNF500, ZNF583, ZNF593OS, ZNF726, ZPLD1, ZSWIM2
